# Perindopril (erbumine)_PANC-1

Organism: Homo sapiens
Source: Harmonizome dataset Tahoe Therapeutics Tahoe 100M Perturbation Atlas
Set type: drug perturbation
Association: gene-drug perturbation associations by differential expression of gene following drug perturbation
Measurement: gene expression by RNA-seq

Perindopril (erbumine) perturbation in PANC-1 cell line (Tahoe Therapeutics)

Increased expression (100):
AKAP12 DST AHNAK VCL SLC35F3 ERRFI1 EGFR MACF1 KCNQ5 UACA IMMP2L ZNF780B TRIO THSD4 CARD18 PTK2 RASAL2 ASAP1 LPP EXOC4 EIF4G3 SBF2 PHF14 RABGAP1L EHBP1
TCF12 SDK1 ZBTB20 UBASH3B DDAH1 UTRN CD44 EXT1 MAP3K20 PTPN14 SEMA3C MTHFD1L TPM1 ASAP2 ARID1B VPS13B STXBP5 ARHGAP29 SRGAP1 DOCK1 FRMD5 ANO6 CRIM1 ZFAND3 HERC4
TNS3 ARHGEF28 TANC2 HUWE1 AFAP1 MAP4 MED13L RAD51B FAF1 HMGA2 TBC1D8 DIAPH2 MSRB3 BIRC2 MAML3 EIF4G2 SMYD3 RNF220 AKAP13 SUPT3H MYOF SPIDR ATM ZNF407 RNF213
ARHGAP32 PPP3CA CDC42BPA MAP1B ZNF644 RIN2 BICD1 FER ARB2A MBNL2 ERBIN ATXN1 VMP1 UAP1 TTC28 ERC1 FAT1 IGF1R IQGAP1 RGS20 FBXL17 MYO9A AHNAK2 ZNF146 MBD5

Decreased expression (100):
- RPS16 (ribosomal protein S16)
- GAPDH (glyceraldehyde-3-phosphate dehydrogenase)
- VIM (vimentin)
- HSP90B1 (heat shock protein 90 beta family member 1)
- PTMA (prothymosin alpha)
- TMSB10 (thymosin beta 10)
- RPL35A (ribosomal protein L35a)
- RPLP1 (ribosomal protein lateral stalk subunit P1)
- MT2A (metallothionein 2A)
- FTL (ferritin light chain)
- RPLP2 (ribosomal protein lateral stalk subunit P2)
- LOC112694756 (uncharaterized LOC112694756)
- RPS8 (ribosomal protein S8)
- FOSL1 (FOS like 1, AP-1 transcription factor subunit)
- S100A6 (S100 calcium binding protein A6)
- HMGA1 (high mobility group AT-hook 1)
- SPAG9 (sperm associated antigen 9)
- YBX1 (Y-box binding protein 1)
- RPLP0 (ribosomal protein lateral stalk subunit P0)
- RPS24 (ribosomal protein S24)
- POLR2A (RNA polymerase II subunit A)
- SNX14 (sorting nexin 14)
- P4HB (prolyl 4-hydroxylase subunit beta)
- RPL11 (ribosomal protein L11)
- TPT1 (tumor protein, translationally-controlled 1)
- EIF1 (eukaryotic translation initiation factor 1)
- RPS12 (ribosomal protein S12)
- RPL28 (ribosomal protein L28)
- TAF1D (TATA-box binding protein associated factor, RNA polymerase I subunit D)
- RPL37A (ribosomal protein L37a)
- ACTG1 (actin gamma 1)
- MORF4L2 (mortality factor 4 like 2)
- RPL23 (ribosomal protein L23)
- RPL12 (ribosomal protein L12)
- RPS25 (ribosomal protein S25)
- SERPINE1 (serpin family E member 1)
- NAP1L1 (nucleosome assembly protein 1 like 1)
- S100A10 (S100 calcium binding protein A10)
- RPS19 (ribosomal protein S19)
- WDR45B (WD repeat domain 45B)
- RPS5 (ribosomal protein S5)
- RPL27A (ribosomal protein L27a)
- ICAM1 (intercellular adhesion molecule 1)
- EIF3K (eukaryotic translation initiation factor 3 subunit K)
- FBL (fibrillarin rRNA 2'-O-methyltransferase)
- RPS3 (ribosomal protein S3)
- RPS13 (ribosomal protein S13)
- GNAS (GNAS complex locus)
- ADM (adrenomedullin)
- APLP2 (amyloid beta precursor like protein 2)
- RPS6 (ribosomal protein S6)
- RPS27A (ribosomal protein S27a)
- RACK1 (receptor for activated C kinase 1)
- B2M (beta-2-microglobulin)
- RPS20 (ribosomal protein S20)
- RPS21 (ribosomal protein S21)
- PSMC4 (proteasome 26S subunit, ATPase 4)
- TRA2A (transformer 2 alpha homolog)
- RPL34 (ribosomal protein L34)
- RPL36A (ribosomal protein L36a)
- SEC24A (SEC24 homolog A, COPII component)
- RPL30 (ribosomal protein L30)
- GOLGA4 (golgin A4)
- DDIT4 (DNA damage inducible transcript 4)
- EGR1 (early growth response 1)
- RPL9 (ribosomal protein L9)
- PFN1 (profilin 1)
- ACBD3 (acyl-CoA binding domain containing 3)
- MATR3 (matrin 3)
- RPS2 (ribosomal protein S2)
- RPL31 (ribosomal protein L31)
- RPL8 (ribosomal protein L8)
- ARF4 (ARF GTPase 4)
- SEPTIN7 (septin 7)
- RBPJ (recombination signal binding protein for immunoglobulin kappa J region)
- CALR (calreticulin)
- CALU (calumenin)
- PTP4A2 (protein tyrosine phosphatase 4A2)
- TFRC (transferrin receptor)
- IFITM3 (interferon induced transmembrane protein 3)
- HM13 (histocompatibility minor 13)
- NAV2 (neuron navigator 2)
- UBE2O (ubiquitin conjugating enzyme E2 O)
- RB1CC1 (RB1 inducible coiled-coil 1)
- RPL36 (ribosomal protein L36)
- NOP58 (NOP58 ribonucleoprotein)
- RPL26 (ribosomal protein L26)
- LGALS1 (galectin 1)
- HNRNPL (heterogeneous nuclear ribonucleoprotein L)
- ANGPTL4 (angiopoietin like 4)
- HNRNPA2B1 (heterogeneous nuclear ribonucleoprotein A2/B1)
- RPL38 (ribosomal protein L38)
- NDRG1 (N-myc downstream regulated 1)
- MCL1 (MCL1 apoptosis regulator, BCL2 family member)
- GARS1 (glycyl-tRNA synthetase 1)
- NPR2 (natriuretic peptide receptor 2)
- ZNF292 (zinc finger protein 292)
- RPS17 (ribosomal protein S17)
- GTF2B (general transcription factor IIB)
- RPS14 (ribosomal protein S14)
